# CPC014 VCAP 6H-s1142-10.0

Organism: Homo sapiens
Source: Enrichr library LINCS L1000 Chem Pert
Set type: genes differentially expressed after treatment with a drug or compound
Resource: https://clue.io/

Up-regulated or higher (101):
- CLCNKB (chloride voltage-gated channel Kb)
- ACOX3 (acyl-CoA oxidase 3, pristanoyl)
- PRX (periaxin)
- RBM15B (RNA binding motif protein 15B)
- PPARG (peroxisome proliferator activated receptor gamma)
- URI1 (URI1 prefoldin like chaperone)
- HNF4A (hepatocyte nuclear factor 4 alpha)
- CDHR1 (cadherin related family member 1)
- PHGDH (phosphoglycerate dehydrogenase)
- GRID2 (glutamate ionotropic receptor delta type subunit 2)
- COL11A2 (collagen type XI alpha 2 chain)
- ASRGL1 (asparaginase and isoaspartyl peptidase 1)
- REEP4 (receptor accessory protein 4)
- NREP (neuronal regeneration related protein)
- DICER1 (dicer 1, ribonuclease III)
- PTGDR (prostaglandin D2 receptor)
- BSPRY (B-box and SPRY domain containing)
- PLXDC1 (plexin domain containing 1)
- ATRAID (all-trans retinoic acid induced differentiation factor)
- DVL1 (dishevelled segment polarity protein 1)
- BEX4 (brain expressed X-linked 4)
- ZNF586 (zinc finger protein 586)
- FBXO9 (F-box protein 9)
- HNF4G (hepatocyte nuclear factor 4 gamma)
- OLFML2B (olfactomedin like 2B)
- ARID5A (AT-rich interaction domain 5A)
- CRYGB (crystallin gamma B)
- HSPH1 (heat shock protein family H (Hsp110) member 1)
- PPP1R14B (protein phosphatase 1 regulatory inhibitor subunit 14B)
- HSP90B1 (heat shock protein 90 beta family member 1)
- CAPN7 (calpain 7)
- CNGB3 (cyclic nucleotide gated channel subunit beta 3)
- RGS5 (regulator of G protein signaling 5)
- IMPG1 (interphotoreceptor matrix proteoglycan 1)
- PLXNA1 (plexin A1)
- MNAT1 (MNAT1 component of CDK activating kinase)
- SIRT3 (sirtuin 3)
- C2CD5 (C2 calcium dependent domain containing 5)
- CCL25 (C-C motif chemokine ligand 25)
- PIGF (phosphatidylinositol glycan anchor biosynthesis class F)
- STX1A (syntaxin 1A)
- RPA1 (replication protein A1)
- NOTCH1 (notch receptor 1)
- C5 (complement C5)
- CHRNA9 (cholinergic receptor nicotinic alpha 9 subunit)
- PKP3 (plakophilin 3)
- PLP1 (proteolipid protein 1)
- GOLGA1 (golgin A1)
- APOE (apolipoprotein E)
- MELK (maternal embryonic leucine zipper kinase)
- RRP8 (ribosomal RNA processing 8)
- AKAP9 (A-kinase anchoring protein 9)
- STIMATE (STIM activating enhancer)
- KIF5C (kinesin family member 5C)
- RHOV (ras homolog family member V)
- FNBP1 (formin binding protein 1)
- ATG4B (autophagy related 4B cysteine peptidase)
- AKAP8L (A-kinase anchoring protein 8 like)
- COL8A2 (collagen type VIII alpha 2 chain)
- CHRDL1 (chordin like 1)
- EML3 (EMAP like 3)
- ATXN10 (ataxin 10)
- SERPINB13 (serpin family B member 13)
- KLHL21 (kelch like family member 21)
- SORBS3 (sorbin and SH3 domain containing 3)
- ZC3H7B (zinc finger CCCH-type containing 7B)
- AURKA (aurora kinase A)
- CA12 (carbonic anhydrase 12)
- COQ8A (coenzyme Q8A)
- ARHGAP28 (Rho GTPase activating protein 28)
- RFX1 (regulatory factor X1)
- EDA2R (ectodysplasin A2 receptor)
- ERLIN1 (ER lipid raft associated 1)
- SRC (SRC proto-oncogene, non-receptor tyrosine kinase)
- UBE3B (ubiquitin protein ligase E3B)
- HUS1 (HUS1 checkpoint clamp component)
- NUDT7 (nudix hydrolase 7)
- PTK2B (protein tyrosine kinase 2 beta)
- GNB5 (G protein subunit beta 5)
- SOX11 (SRY-box transcription factor 11)
- OGFOD1 (2-oxoglutarate and iron dependent oxygenase domain containing 1)
- SIKE1 (suppressor of IKBKE 1)
- CENPC (centromere protein C)
- CALM3 (calmodulin 3)
- SLC38A7 (solute carrier family 38 member 7)
- FAIM (Fas apoptotic inhibitory molecule)
- SOD2 (superoxide dismutase 2)
- SLC30A10 (solute carrier family 30 member 10)
- CYLD (CYLD lysine 63 deubiquitinase)
- PKLR (pyruvate kinase L/R)
- SPINK2 (serine peptidase inhibitor Kazal type 2)
- RPL18 (ribosomal protein L18)
- CNTN1 (contactin 1)
- SPPL2B (signal peptide peptidase like 2B)
- JPT2 (Jupiter microtubule associated homolog 2)
- MTMR7 (myotubularin related protein 7)
- NQO2 (N-ribosyldihydronicotinamide:quinone dehydrogenase 2)
- NPEPL1 (aminopeptidase like 1)
- LOXL1 (lysyl oxidase like 1)
- RREB1 (ras responsive element binding protein 1)
- JUN (Jun proto-oncogene, AP-1 transcription factor subunit)

Down-regulated or lower (30):
- AHCYL2 (adenosylhomocysteinase like 2)
- AK4 (adenylate kinase 4)
- ANK2 (ankyrin 2)
- BMAL1 (basic helix-loop-helix ARNT like 1)
- C6orf62 (chromosome 6 open reading frame 62)
- CSPG4 (chondroitin sulfate proteoglycan 4)
- DUSP7 (dual specificity phosphatase 7)
- EED (embryonic ectoderm development)
- FAM120A (family with sequence similarity 120 member A)
- FUBP1 (far upstream element binding protein 1)
- GNA11 (G protein subunit alpha 11)
- HLA-DMA (major histocompatibility complex, class II, DM alpha)
- IFNA14 (interferon alpha 14)
- IL16 (interleukin 16)
- IMPDH1 (inosine monophosphate dehydrogenase 1)
- IPO7 (importin 7)
- KCNK5 (potassium two pore domain channel subfamily K member 5)
- KIF22 (kinesin family member 22)
- LINC01565 (long independently transcribed non-coding RNA 1565)
- LYRM1 (LYR motif containing 1)
- MAPKAPK2 (MAPK activated protein kinase 2)
- NUDCD3 (NudC domain containing 3)
- NUS1P3 (NUS1 pseudogene 3)
- PLCB3 (phospholipase C beta 3)
- PSMG1 (proteasome assembly chaperone 1)
- RECK (reversion inducing cysteine rich protein with kazal motifs)
- SEC63 (SEC63 protein translocation regulator)
- SMNDC1 (survival motor neuron domain containing 1)
- TERF2IP (TERF2 interacting protein)
- ZNF451 (zinc finger protein 451)
